Gene set: EX229_NCI-H1573
Species: Homo sapiens
Database: Harmonizome dataset Tahoe Therapeutics Tahoe 100M Perturbation Atlas
Description: EX229 perturbation in NCI-H1573 cell line (Tahoe Therapeutics)
Set type: drug perturbation
Association: gene-drug perturbation associations by differential expression of gene following drug perturbation
Measurement: gene expression by RNA-seq

Increased expression (100):
EGFR, SLTM, KCNMA1, CXCL8, HSP90B1, ENO1, ARIH1, HSP90AB1, SOD2, HSP90AA1, HIVEP2, FNDC3B, ANXA2, MACF1, LAMC2, INTS6, MCL1, PABPC1, FNIP1, CANX, SMAD3, CEACAM6, HSPA8, NFKB1, MYOF,
ARRDC3, MYH9, GBE1, HNRNPU, CAPZA2, ASPH, ETS1, HOMER1, ITGA2, DSPP, AHNAK, PPP1R15A, GLS2, LAMA4, PDIA3, GOLGB1, P4HA1, HDAC9, HDLBP, ABL2, DSCAM, THSD4, SPAG9, APLP2, LDHA,
GULP1, SEMA3C, NFKBIA, CEMIP, PLEC, ANXA5, ZC3H11A, HERC4, MYO1E, ZSWIM6, KRT18, DYNC1H1, BIRC3, BACE2, MCTP1, ERRFI1, SEC31A, EEF2, P4HB, PYGL, TRIP12, TNFAIP8, EEF1A1, NPM1, RAB7A,
EIF4G1, SAMD4A, DTNA, MYO5B, NEDD4L, KIAA1217, DNAJC5, LYST, DDIT4, AKAP12, AKAP13, TPM3, GSK3B, IMMP2L, EIF2AK2, EIF4A2, HNRNPA2B1, RNF213, ELL2, DOCK1, GOLGA4, HOOK2, ARCN1, MAP3K13, PCBP2

Decreased expression (100):
GAPDH, MT2A, TMSB10, TXNRD1, GPRC5A, CYP24A1, NDRG1, FTH1, ZBTB20, MT1X, RICTOR, FTL, RPLP1, EGR1, RPL35A, SEC61G, ACTG1, LRP1B, CPE, NAMPT, ZMYND8, DDX17, LOC112694756, SEMA4B, TMEM165,
SLC25A37, SLC7A11, AKR1C1, PDE4D, SLC38A1, NR4A2, RBPJ, CST3, OSMR, HLA-B, OGA, WSB1, MGST1, PNISR, RPLP2, MYL12A, ELF2, CAV1, FOXP1, RPS24, ZMYM2, SMIM14, GNAS, S100P, RABGEF1,
MKNK2, PNRC1, RPS19, ID1, NFE2L2, UQCRB, ERO1A, BBX, BCAS3, ARL6IP1, JUP, PATJ, ITFG1, RNF19A, POU2F1, RPS21, KLHL24, CSNK1E, S100A9, UBE2B, BRWD1, RPS16, GCLM, MGAT4C, KDM3A,
H1-0, SRGAP1, PPP2R2A, RPL36, RAB6A, PRMT2, TJP1, RPL34, PTGS2, UBE2D3, MAP3K2, BTG1, TFDP2, UBAC2, ANKRD37, RBM25, KDM5B, TBL1X, ZBTB44, CIB1, RPL30, MYL12B, PPP3R1, CAPZA1, SREBF2
